Organism: Homo sapiens
Source: Harmonizome dataset Tahoe Therapeutics Tahoe 100M Perturbation Atlas
Set type: drug perturbation
Association: gene-drug perturbation associations by differential expression of gene following drug perturbation
Measurement: gene expression by RNA-seq

Increased expression (100):
COL6A3 MYH9 NDRG1 CD44 PRELID2 MAP4K4 SERPINE1 CADM1 PHLDA1 ATP13A3 SOD2 ELL2 UBA6 FNDC3B GBE1 SMAD3 ESYT2 NEDD4L MACF1 KCNMA1 PTPN14 ARRDC3 ZC3HAV1 MSN KMT2E
UBR5 SPOCK1 HUWE1 MBD5 FMNL2 LOX USP9Y RNF145 FTH1 CD109 NAV2 ZMIZ1 HYCC1 RUNX1 PDE10A HIVEP2 ARHGAP35 FAM13A CAST FHIP1A L1CAM NCOR2 CCDC14 ETS1 FEM1C
UACA HNRNPA2B1 CYLD SMG1 SDK1 MGAT5 SAMD4A NRXN3 BPNT2 EFNA5 CDK6 BIRC2 HPS3 C1D UTY SCFD1 UBE2O ITGB1 BCLAF1 HAPSTR1 YTHDC1 KLF7 BIRC3 ITGA5 FRMD6
MATR3 CORO1C LAMC1 GPSM2 RBFOX2 KAZN ARF6 SHB ITCH DIAPH3 IL1R1 APLP2 RNASE3 MED15 CDH11 CNOT1 COL4A1 RLIM TNKS SEPTIN9 PIAS2 SNX13 MAML2 PCBP2 RNF111

Decreased expression (100):
- IGFBP3 (insulin like growth factor binding protein 3)
- HSPA5 (heat shock protein family A (Hsp70) member 5)
- HSP90B1 (heat shock protein 90 beta family member 1)
- VIM (vimentin)
- MT2A (metallothionein 2A)
- TMSB10 (thymosin beta 10)
- HLA-B (major histocompatibility complex, class I, B)
- TIMP3 (TIMP metallopeptidase inhibitor 3)
- SERPINE2 (serpin family E member 2)
- B2M (beta-2-microglobulin)
- GAPDH (glyceraldehyde-3-phosphate dehydrogenase)
- TMEM158 (transmembrane protein 158)
- PTMA (prothymosin alpha)
- FTL (ferritin light chain)
- ACTG1 (actin gamma 1)
- TGFBI (transforming growth factor beta induced)
- TPT1 (tumor protein, translationally-controlled 1)
- CALR (calreticulin)
- HLA-C (major histocompatibility complex, class I, C)
- MT1X (metallothionein 1X)
- RPL34 (ribosomal protein L34)
- CALU (calumenin)
- ENO1 (enolase 1)
- F3 (coagulation factor III, tissue factor)
- TPM4 (tropomyosin 4)
- PRSS23 (serine protease 23)
- CXCL8 (C-X-C motif chemokine ligand 8)
- EIF1 (eukaryotic translation initiation factor 1)
- CAVIN1 (caveolae associated protein 1)
- RPL35A (ribosomal protein L35a)
- COL1A1 (collagen type I alpha 1 chain)
- RPS8 (ribosomal protein S8)
- CALD1 (caldesmon 1)
- S100A6 (S100 calcium binding protein A6)
- HSP90AA1 (heat shock protein 90 alpha family class A member 1)
- CYP1B1 (cytochrome P450 family 1 subfamily B member 1)
- FN1 (fibronectin 1)
- RRBP1 (ribosome binding protein 1)
- GLIS3 (GLIS family zinc finger 3)
- TMSB4X (thymosin beta 4 X-linked)
- ARPC2 (actin related protein 2/3 complex subunit 2)
- ZMYND8 (zinc finger MYND-type containing 8)
- EXT1 (exostosin glycosyltransferase 1)
- PTPN12 (protein tyrosine phosphatase non-receptor type 12)
- LGALS1 (galectin 1)
- CCNI (cyclin I)
- RPS6 (ribosomal protein S6)
- GARS1 (glycyl-tRNA synthetase 1)
- WSB1 (WD repeat and SOCS box containing 1)
- P4HB (prolyl 4-hydroxylase subunit beta)
- COL6A2 (collagen type VI alpha 2 chain)
- RABGEF1 (RAB guanine nucleotide exchange factor 1)
- RPLP1 (ribosomal protein lateral stalk subunit P1)
- RPS14 (ribosomal protein S14)
- S100A9 (S100 calcium binding protein A9)
- COPB1 (coat protein complex I subunit beta 1)
- ANKHD1 (ankyrin repeat and KH domain containing 1)
- STC1 (stanniocalcin 1)
- NAMPT (nicotinamide phosphoribosyltransferase)
- P4HA2 (prolyl 4-hydroxylase subunit alpha 2)
- TNS3 (tensin 3)
- S100A10 (S100 calcium binding protein A10)
- HDLBP (high density lipoprotein binding protein)
- CDK13 (cyclin dependent kinase 13)
- SEC24D (SEC24 homolog D, COPII component)
- SEPTIN7 (septin 7)
- COL1A2 (collagen type I alpha 2 chain)
- CDH13 (cadherin 13)
- AHNAK (AHNAK nucleoprotein)
- LOXL2 (lysyl oxidase like 2)
- RPL11 (ribosomal protein L11)
- PDIA4 (protein disulfide isomerase family A member 4)
- RPS27A (ribosomal protein S27a)
- RPL28 (ribosomal protein L28)
- SEC61G (SEC61 translocon subunit gamma)
- HIP1 (huntingtin interacting protein 1)
- RPL37 (ribosomal protein L37)
- GNAS (GNAS complex locus)
- COL6A1 (collagen type VI alpha 1 chain)
- MARCKS (myristoylated alanine rich protein kinase C substrate)
- PKM (pyruvate kinase M1/2)
- HM13 (histocompatibility minor 13)
- RAI14 (retinoic acid induced 14)
- BZW1 (basic leucine zipper and W2 domains 1)
- RPLP0 (ribosomal protein lateral stalk subunit P0)
- CANX (calnexin)
- RPLP2 (ribosomal protein lateral stalk subunit P2)
- RACK1 (receptor for activated C kinase 1)
- GFPT1 (glutamine--fructose-6-phosphate transaminase 1)
- RTN4 (reticulon 4)
- RPL8 (ribosomal protein L8)
- ZKSCAN1 (zinc finger with KRAB and SCAN domains 1)
- EGFR (epidermal growth factor receptor)
- AGAP1 (ArfGAP with GTPase domain, ankyrin repeat and PH domain 1)
- HLA-A (major histocompatibility complex, class I, A)
- HNRNPK (heterogeneous nuclear ribonucleoprotein K)
- ERO1A (endoplasmic reticulum oxidoreductase 1 alpha)
- GCC2 (GRIP and coiled-coil domain containing 2)
- NIPBL (NIPBL cohesin loading factor)
- IARS1 (isoleucyl-tRNA synthetase 1)

Gene list: Tirabrutinib_SW 1088
Tirabrutinib perturbation in SW 1088 cell line (Tahoe Therapeutics)
